# Genes Changed In Dorsal Root Ganglia Of Dox Treated FRDAkd Vs WT Mice At 16 Wk GSE98790

Organism: Mus musculus
Source: Enrichr library HDSigDB Mouse 2021
Set type: gene signatures collected for Huntington's disease research
Resource: https://www.hdinhd.org/

Genes (21):
Ankrd12, Cntfr, Csrp2, Emid1, Epas1, Gpnmb, Ifi44, Lsamp, LTO1, Mmp12, Mmp2, Ms4a7, Ncam2, Pfkl, Prkcz, Pttg1ip, Rab31, Rab38, Sorbs1, Tubb6, Tug1

Study: GSE98790
